CPC014 ASC 24H-s1527-10.0
Homo sapiens, Enrichr library LINCS L1000 Chem Pert

Set type: genes differentially expressed after treatment with a drug or compound
Resource: https://clue.io/

Up-regulated or higher (48):
- CDK2 (cyclin dependent kinase 2)
- ZNHIT1 (zinc finger HIT-type containing 1)
- RAMP2 (receptor activity modifying protein 2)
- JPT2 (Jupiter microtubule associated homolog 2)
- EP400 (E1A binding protein p400)
- SYNRG (synergin gamma)
- ITCH (itchy E3 ubiquitin protein ligase)
- ITGA2B (integrin subunit alpha 2b)
- KIAA0753 (KIAA0753)
- FN1 (fibronectin 1)
- DOCK6 (dedicator of cytokinesis 6)
- CACNA1D (calcium voltage-gated channel subunit alpha1 D)
- NRXN2 (neurexin 2)
- DYNC1LI1 (dynein cytoplasmic 1 light intermediate chain 1)
- DNAJC9 (DnaJ heat shock protein family (Hsp40) member C9)
- SMC1A (structural maintenance of chromosomes 1A)
- CFH (complement factor H)
- CEP104 (centrosomal protein 104)
- GUF1 (GTP binding elongation factor GUF1)
- KRT4 (keratin 4)
- SOX11 (SRY-box transcription factor 11)
- XPNPEP2 (X-prolyl aminopeptidase 2)
- HUS1 (HUS1 checkpoint clamp component)
- KCNJ12 (potassium inwardly rectifying channel subfamily J member 12)
- ADAMTS8 (ADAM metallopeptidase with thrombospondin type 1 motif 8)
- PPP2R5D (protein phosphatase 2 regulatory subunit B'delta)
- IDH2 (isocitrate dehydrogenase (NADP(+)) 2)
- HSPH1 (heat shock protein family H (Hsp110) member 1)
- ADAP1 (ArfGAP with dual PH domains 1)
- CLDN7 (claudin 7)
- TM4SF1 (transmembrane 4 L six family member 1)
- SNHG20 (small nucleolar RNA host gene 20)
- ZNF93 (zinc finger protein 93)
- RBPMS (RNA binding protein, mRNA processing factor)
- CYP2R1 (cytochrome P450 family 2 subfamily R member 1)
- CETN1 (centrin 1)
- TFDP1 (transcription factor Dp-1)
- TNFRSF11B (TNF receptor superfamily member 11b)
- ZNF84 (zinc finger protein 84)
- SGF29 (SAGA complex associated factor 29)
- LPAL2 (lipoprotein(a) like 2 (pseudogene))
- ZNRF4 (zinc and ring finger 4)
- IFT74 (intraflagellar transport 74)
- ZP2 (zona pellucida glycoprotein 2)
- VIPAS39 (VPS33B interacting protein, apical-basolateral polarity regulator, spe-39 homolog)
- GMNN (geminin DNA replication inhibitor)
- ZNF839 (zinc finger protein 839)
- ZRSR2 (zinc finger CCCH-type, RNA binding motif and serine/arginine rich 2)

Down-regulated or lower (47):
- BHLHE40 (basic helix-loop-helix family member e40)
- CYP1A1 (cytochrome P450 family 1 subfamily A member 1)
- MYL9 (myosin light chain 9)
- AMACR (alpha-methylacyl-CoA racemase)
- BTC (betacellulin)
- ATF4 (activating transcription factor 4)
- HNRNPL (heterogeneous nuclear ribonucleoprotein L)
- FASTKD1 (FASTK mitochondrial RNA regulator 1)
- PRDM2 (PR/SET domain 2)
- ARHGAP25 (Rho GTPase activating protein 25)
- ZNF821 (zinc finger protein 821)
- ESS2 (ess-2 spliceosome associated protein)
- RETREG2 (reticulophagy regulator family member 2)
- DLEC1 (DLEC1 cilia and flagella associated protein)
- POP4 (POP4 ribonuclease P/MRP subunit)
- CASKIN2 (CASK interacting protein 2)
- CCL5 (C-C motif chemokine ligand 5)
- AGK (acylglycerol kinase)
- TRIM13 (tripartite motif containing 13)
- ATP7A (ATPase copper transporting alpha)
- AMZ2 (archaelysin family metallopeptidase 2)
- MAGI1 (membrane associated guanylate kinase, WW and PDZ domain containing 1)
- LSR (lipolysis stimulated lipoprotein receptor)
- PLXNC1 (plexin C1)
- APBB2 (amyloid beta precursor protein binding family B member 2)
- NT5C (5', 3'-nucleotidase, cytosolic)
- MFSD1 (major facilitator superfamily domain containing 1)
- DSP (desmoplakin)
- CFLAR (CASP8 and FADD like apoptosis regulator)
- AMT (aminomethyltransferase)
- ERG (ETS transcription factor ERG)
- ABHD6 (abhydrolase domain containing 6, acylglycerol lipase)
- ELK4 (ETS transcription factor ELK4)
- IGSF3 (immunoglobulin superfamily member 3)
- NUP133 (nucleoporin 133)
- KLF3-AS1 (KLF3 antisense RNA 1)
- ADSL (adenylosuccinate lyase)
- KEAP1 (kelch like ECH associated protein 1)
- NUMA1 (nuclear mitotic apparatus protein 1)
- PREPL (prolyl endopeptidase like)
- CMA1 (chymase 1)
- ALPK3 (alpha kinase 3)
- RBM15B (RNA binding motif protein 15B)
- DPT (dermatopontin)
- DUSP3 (dual specificity phosphatase 3)
- FLJ42627 (uncharacterized LOC645644)
- ADRB3 (adrenoceptor beta 3)
